NECTIN2
Homo sapiens, Harmonizome dataset LINCS L1000 CMAP CRISPR Knockout Consensus Signatures

Link: https://ncbi.nlm.nih.gov/gene/5819
Set type: gene perturbation
Association: gene-gene associations by differential expression of gene A following perturbation of gene B
Measurement: gene expression by L1000 assay

Increased expression (249):
MAP7, LXN, CDCA4, TFF1, CST7, SLC39A8, BCL7B, NOX1, MMP12, RGS1, OLFM4, MYB, EAF2, NME4, MALL, CEACAM6, CETN2, GPRC5A, CSGALNACT1, SPINT2, CD69, EIF1AY, ALCAM, GSTO1, CPA3,
RARRES1, NPC2, NEBL, SPINK4, TPSAB1, CYFIP2, BRCA1, AGR2, CEACAM5, ADD3, JPT2, NTRK2, SLC17A3, NKX2-1, RGS10, CYP51A1, GPA33, PLAT, LSM5, KRT20, LY86, TCN1, EPHB2, TFF3, USH1C,
RBM34, COMMD8, FUT8, CD48, FAM162A, PF4, LYL1, FIS1, TMEM38B, FERMT1, ACE2, CLCA1, IKBKE, BMP4, PTK2, MAP3K5, BTK, SLC27A2, SAMSN1, CTBP2, ATP8A1, HMGCS2, POLE2, PPBP, EAPP,
SERPINE2, PLOD2, NPR3, TG, S100P, SLC44A4, FGFR3, RPA2, DEFA4, NBL1, AUTS2, RNASE2, CDX1, ICA1, ERAP2, GALNT10, LTBP2, TMEM243, CKS2, SEL1L3, KCNJ15, GLIPR1, BPI, RNF128, CDH17,
MCUB, DUOX2, SLC16A4, RPA3, COMP, PARM1, PSPH, GREM1, SULT1B1, NCF4, FABP1, ATRAID, CTSW, PTGDS, ADIRF, BCL2A1, SKAP2, GCA, CD52, CA12, MUC2, RMND1, SNRNP25, AKR7A2, PTP4A1,
SFRP4, NDRG1, CTSS, LST1, ATP10B, SRGN, LRRC19, NRGN, HIP1, ELANE, HLA-F-AS1, JMJD6, P2RX5, KRT81, THPO, GALC, BAZ1B, LGALS4, DCK, PIGR, FYB1, CEMIP, EVI2A, ADAMDEC1, GNG10,
RPS4Y1, RAB32, COTL1, ACOT13, SERPINB6, TENT5C, KCNQ1, IL16, TIMM9, CYTIP, RNASE6, STIMATE, GZMK, APOC1, ERLIN2, CD2, SIDT1, CEBPD, CYBB, LRP2, BMX, TSNAX, NKG7, NIT2, LTBP1,
RNASE3, LGALS13, PAK1, GSAP, GPX1, HPGDS, CALML4, ZBTB18, LEFTY1, TP53TG1, PGLYRP1, PASK, TRH, ITGB3BP, CAPZA2, PMP2, VIL1, CACNA2D2, IL18, PPA2, NFU1, IL15, MAD2L1, NXT1, PSME1,
HSBP1, MPO, ACAT2, RWDD1, SPAG1, PTP4A2, ASB13, APOBEC3G, DPEP1, SFXN1, CEACAM8, TOB1, MZT2A, PYCARD, MRPS33, CTSG, GINS1, LY6G6D, CD27, TOR1AIP1, GPX2, DPYSL3, BCL11A, ACKR3, CENPU,
IL7R, NTS, SCD, STON1, ZNF721, PCYOX1, A1CF, EPHA1, NINJ2, ZG16, SLC35A3, ZDHHC4, MGAM, BAMBI, MSRB2, DOCK10, DHFR, NDUFB5, ATP8B1, CDH1, FCGBP, CTNNB1, MAPT, PRTN3

Decreased expression (249):
GNAS, SPRED2, PEG10, TLE1, XIC, MAGEA3, NFATC3, CADM1, RTN2, CP, APOD, KRT14, NEAT1, COL15A1, PLCB1, TUBB2A, RRS1, MGLL, KRT23, PDZD2, GABRP, DEFB1, ADAMTS5, NID1, PTN,
MMP2, MAGEA12, ACTA1, AZGP1, GARS1, CRYAB, DYNLL1, MYBPC1, FAM110B, IFI27, PLK2, EGFL6, SPON2, KLHL41, TUBB2B, LCP1, MOXD1, EMP1, CSRP3, G0S2, TNNC2, PEG3, TGFBI, MT1E, A2M,
AQP3, SCGB2A2, KMO, ATF4, FGFR1, FGB, ADGRL2, RELN, DHRS2, GOLGA8A, LUM, SST, ISG15, GOT1, FGG, SCGB1D2, ASPN, XPO7, SSBP2, ANPEP, MCOLN1, ACADVL, ARID4A, PALMD, VTCN1,
IGF1, BTBD3, ITIH5, TENT4A, RAMP1, CHRDL1, DUSP5, KLK11, CLDN10, PICALM, OXTR, CPD, HSPA1A, TRPS1, MUC16, BCAT1, TFAP2C, MX1, MPPED2, RGL1, ALDH7A1, DSP, TWIST1, LDB2, PERP,
HSD17B2, ARG2, LRP12, OGT, COL3A1, KMT5B, COL6A1, COL4A2, AMOTL2, HOMER1, TACSTD2, NCALD, TM9SF3, SPRY1, CES1, TMPRSS4, ACSL1, MFAP5, GAS2, DDX3X, SERPINA5, CCNG2, NBEA, TTN, CTSK,
PAPSS1, INAVA, REV3L, AKR1C2, PLBD1, FNBP1, IL1R1, ATXN1, PLEKHA5, SEMA4C, MYL2, UCP2, SERPINB8, SASH1, SERPINF1, SEMA3C, IER5, GPRC5B, GPC3, ALB, PKD1P1, CX3CR1, C14orf132, PLD3, TBC1D8,
CYP26B1, SMPX, ADH1B, FGA, YES1, ITGA6, FADS3, THBS4, MAGEA1, NXN, UBE2S, DCN, NELL1, PTCH1, CTTN, NIBAN1, CTNND1, SERPINB2, YBX3, TRIB3, MEIS1, CKM, SLIT2, TNS3, FRY,
CROCCP2, FMOD, TGFBR3, CDC20, PAFAH1B1, TIMP3, PDE4DIP, MYL1, POSTN, ATP2B4, GPM6B, ADGRG2, CEBPB, OBSL1, RTN4, BCHE, ADIPOQ, GPNMB, TNNC1, C1orf115, ARHGEF40, FKBP11, OSR2, PLXNA1, ATP2A2,
SLC35G2, SEC14L1, FGL1, IFI44L, SELENOP, SNCA, CCDC86, INHBB, CS, RGCC, PLIN2, AACS, GULP1, WDR26, PI4KA, AMPH, ALDH1A2, OLFML3, JAK1, COQ8A, DAPK1, PPL, H2BC21, COL4A1, ENPEP,
HNMT, TNS1, INPP5A, TNFAIP2, SH3GLB2, CAV1, VPS72, TMSB15A, PKP1, ACTC1, SSX1, RDX, ADIPOR2, MEIS2, MT1M, PLLP, ELF4, MAEA, MARK4, CAMKK2, EPAS1, NES, ASS1, ZBTB35
